# pirenperone-3316

Organism: Homo sapiens
Source: Harmonizome dataset CMAP Signatures of Differentially Expressed Genes for Small Molecules
Set type: small molecule perturbation
Association: gene-small molecule associations by differential expression of gene following small molecule perturbation
Measurement: gene expression by microarray

Increased expression (99):
PXDC1, ALDH1L1, STOML1, ELOVL2, ETV7, INO80D, TRIO, HLA-DPA1, BNC2, ZMIZ2, HEXIM1, MYO1B, NUP214, SLC1A7, PDLIM7, PDCD1, NDRG2, HEY2, SIGLEC7, AGAP2, GEM, HLA-DMB, MAFF, MYH14, FOSL2,
GLRA3, SVEP1, TRAF3IP2, GSTA3, CNR2, TDRD12, CRTAC1, ZNF646, SLC2A9, PIK3R5, SYT5, RALGPS2, DNAH17, EPS15L1, BBS9, DRD2, KRT19P2, SLC43A1, KCNQ2, ZNF862, TM4SF1, ASAP3, SULT4A1, TRPM2, CRYGD,
HFE, XIST, DGCR8, SOD3, DCAF1, TOR4A, XIAP, PPARA, USH1C, TRGV5, SLC17A7, DEPDC5, CDKAL1, NFKBIB, GNA15, ZNF76, PPP2R2B, PIP, TRPC1, TEF, TAPBP, LGALS8, GRAMD1C, LY86, ZNF589,
DICER1, ACACB, CLCA1, PLIN2, PCSK6, MAGI2, KRT17, NKX3-2, RHO, GK, INKA2, CHRNB1, MC2R, OR2S2, MYH7, PTPRCAP, ONECUT2, KCNK12, SRPK2, KLHL24, DNALI1, RMND5A, CSF1, GLB1L

Decreased expression (99):
FTH1P5, CALML5, DLEU2, GAB2, STX1A, H2AC17, GADD45G, IFI35, PLEKHF1, CTRL, FOXO1, ZNF701, MSI1, TNFSF9, CBX8, ZNF365, AFAP1, CLK1, RNPEPL1, RNF170, PMCHL1, PPAN, ITGA3, ZNF696, GIT1,
WDR62, MXD3, RPS14P3, SMARCB1, LINS1, LTC4S, FOXC1, GPRASP1, RHOC, LINC03124, AHNAK2, MTCP1, PITX2, ASAP1-IT1, CLGN, TRPV1, PLCXD1, AXIN1, LRRC61, MTNAP1, KIF20A, EPHA2, TMEM53, ZNF124, CAMK1,
PLEKHA6, CISH, SLC25A23, HGSNAT, ODAD2, NPIPB3, CLUHP3, FBXO46, PDGFA, DRC9, LIG4, TMEM62, SPRY1, ACADS, CCDC68, CORO7, TRPV6, GLS2, RPL10L, MAFB, KLHL12, RASSF1, CACNA1H, GPATCH2L, NUP62CL,
ABHD17B, SETD1B, ACAD10, MC1R, ERCC6, SLC20A2, NPM3, PDXDC1, PPM1G, C3, PGBD5, ZBTB6, MRNIP, HDAC11, FKBP10, ANKRD2, RIPK1, FGD1, DDIT3, ERO1A, ADGRE5, LARP6, PIGQ, STRN
